Increased/decreased drug resistance in hTERT-RPE1, Bleomycin 25.0 nM
Homo sapiens, BioGRID ORCS

KO of genes with a negative Z-score confers sensitivity to drug KO of genes with a positive Z-score confers resistance to drug

Cells: hTERT-RPE1 (Retinal Pigment Epithelium Cell Line)
Setup: Drug Exposure, 18 Days, Bleomycin 25.0 nM
Phenotype: response to chemicals
Library: Toronto Knockout version 3 (TKOv3) (CRISPRn, knockout, Cas9)
Format: Pool, positive and negative selection
Genes scored: 17271
Analysis: DrugZ
Hit criterion: Score.1 (Z-score) < -3.0 OR Score.1 (Z-score) > 6.0
Study: Olivieri M (2020), PMID 32649862

Hits (57):
- NHEJ1 (non-homologous end joining factor 1): Z-score -11.4
- LIG4 (DNA ligase 4): Z-score -11.2
- XRCC4 (X-ray repair cross complementing 4): Z-score -10.6
- ATM (ATM serine/threonine kinase): Z-score -8.13
- CEMIP2 (cell migration inducing hyaluronidase 2): Z-score -8.11
- TP53BP1 (tumor protein p53 binding protein 1): Z-score -7.43
- UBE2M (ubiquitin conjugating enzyme E2 M): Z-score -4.71
- CUL3 (cullin 3): Z-score -4.68
- MAD2L2 (mitotic arrest deficient 2 like 2): Z-score -4.58
- ERCC6L2 (ERCC excision repair 6 like 2): Z-score -4.37
- SHLD1 (shieldin complex subunit 1): Z-score -4.29
- DCLRE1C (DNA cross-link repair 1C): Z-score -4.21
- RAD51B (RAD51 paralog B): Z-score -4.03
- SHLD2 (shieldin complex subunit 2): Z-score -3.94
- MDC1 (mediator of DNA damage checkpoint 1): Z-score -3.93
- RIF1 (replication timing regulatory factor 1): Z-score -3.82
- APEX1 (apurinic/apyrimidinic endodeoxyribonuclease 1): Z-score -3.82
- DSCC1 (DNA replication and sister chromatid cohesion 1): Z-score -3.77
- TMEM165 (transmembrane protein 165): Z-score -3.74
- ADAMTS20 (ADAM metallopeptidase with thrombospondin type 1 motif 20): Z-score -3.71
- RAD9A (RAD9 checkpoint clamp component A): Z-score -3.61
- SLC6A5 (solute carrier family 6 member 5): Z-score -3.6
- SHLD3 (shieldin complex subunit 3): Z-score -3.6
- PSMC3IP (PSMC3 interacting protein): Z-score -3.59
- RUNX1 (RUNX family transcription factor 1): Z-score -3.49
- RAD50 (RAD50 double strand break repair protein): Z-score -3.46
- TMEM9 (transmembrane protein 9): Z-score -3.46
- PAN2 (poly(A) specific ribonuclease subunit PAN2): Z-score -3.44
- GPAA1 (glycosylphosphatidylinositol anchor attachment 1): Z-score -3.4
- RAD51D (RAD51 paralog D): Z-score -3.39
- DMBX1 (diencephalon/mesencephalon homeobox 1): Z-score -3.37
- SHCBP1L (SHC binding and spindle associated 1 like): Z-score -3.37
- RNF8 (ring finger protein 8): Z-score -3.35
- SNX32 (sorting nexin 32): Z-score -3.35
- EXOSC8 (exosome component 8): Z-score -3.34
- KCNN2 (potassium calcium-activated channel subfamily N member 2): Z-score -3.34
- COL8A1 (collagen type VIII alpha 1 chain): Z-score -3.32
- PRCC (proline rich mitotic checkpoint control factor): Z-score -3.26
- CIP2A (cellular inhibitor of PP2A): Z-score -3.22
- ESR1 (estrogen receptor 1): Z-score -3.2
- SERINC4 (serine incorporator 4): Z-score -3.2
- ZNF576 (zinc finger protein 576): Z-score -3.19
- C3orf52 (chromosome 3 open reading frame 52): Z-score -3.19
- VPS72 (vacuolar protein sorting 72 homolog): Z-score -3.18
- FAH (fumarylacetoacetate hydrolase): Z-score -3.18
- RNF217 (ring finger protein 217): Z-score -3.14
- CSE1L (chromosome segregation 1 like): Z-score -3.12
- C1orf198 (chromosome 1 open reading frame 198): Z-score -3.11
- ORC6 (origin recognition complex subunit 6): Z-score -3.1
- EIF3K (eukaryotic translation initiation factor 3 subunit K): Z-score -3.07
- CNTNAP1 (contactin associated protein 1): Z-score -3.06
- PDK2 (pyruvate dehydrogenase kinase 2): Z-score -3.06
- IHO1 (interactor of HORMAD1 1): Z-score -3.05
- RNF168 (ring finger protein 168): Z-score -3.04
- MYADM (myeloid associated differentiation marker): Z-score -3.03
- DHCR24 (24-dehydrocholesterol reductase): Z-score -3.02
- FRYL (FRY like transcription coactivator): Z-score -3.02
